CPC004 HCC515 6H-ru 24969-10.0
Homo sapiens, Enrichr library LINCS L1000 Chem Pert

Set type: genes differentially expressed after treatment with a drug or compound
Resource: https://clue.io/

Up-regulated or higher (50):
- ABCA4 (ATP binding cassette subfamily A member 4)
- ABCB6 (ATP binding cassette subfamily B member 6 (LAN blood group))
- ABCC3 (ATP binding cassette subfamily C member 3)
- ADM (adrenomedullin)
- ADRA1A (adrenoceptor alpha 1A)
- AMZ2 (archaelysin family metallopeptidase 2)
- ASL (argininosuccinate lyase)
- ASPH (aspartate beta-hydroxylase)
- ATP2B2 (ATPase plasma membrane Ca2+ transporting 2)
- ATP6V0A1 (ATPase H+ transporting V0 subunit a1)
- CAMLG (calcium modulating ligand)
- CCNC (cyclin C)
- CD320 (CD320 molecule)
- CDC42EP1 (CDC42 effector protein 1)
- CDHR1 (cadherin related family member 1)
- COPZ2 (coat protein complex I subunit zeta 2)
- CREB3L1 (cAMP responsive element binding protein 3 like 1)
- DSN1 (DSN1 component of MIS12 kinetochore complex)
- DUSP7 (dual specificity phosphatase 7)
- ECHDC1 (ethylmalonyl-CoA decarboxylase 1)
- FLJ42627 (uncharacterized LOC645644)
- GADD45B (growth arrest and DNA damage inducible beta)
- IFNA2 (interferon alpha 2)
- IL16 (interleukin 16)
- IL17RC (interleukin 17 receptor C)
- IL6ST (interleukin 6 cytokine family signal transducer)
- ITGB4 (integrin subunit beta 4)
- KANSL1L (KAT8 regulatory NSL complex subunit 1 like)
- KATNA1 (katanin catalytic subunit A1)
- KCND3 (potassium voltage-gated channel subfamily D member 3)
- KIAA0319L (KIAA0319 like)
- KLK8 (kallikrein related peptidase 8)
- KRT84 (keratin 84)
- LSM14A (LSM14A mRNA processing body assembly factor)
- MARS1 (methionyl-tRNA synthetase 1)
- NFATC3 (nuclear factor of activated T cells 3)
- NR0B1 (nuclear receptor subfamily 0 group B member 1)
- NR0B2 (nuclear receptor subfamily 0 group B member 2)
- NVL (nuclear VCP like)
- OPCML (opioid binding protein/cell adhesion molecule like)
- PLA2G15 (phospholipase A2 group XV)
- PTPN13 (protein tyrosine phosphatase non-receptor type 13)
- RNPS1 (RNA binding protein with serine rich domain 1)
- SOX11 (SRY-box transcription factor 11)
- SPDL1 (spindle apparatus coiled-coil protein 1)
- SPP1 (secreted phosphoprotein 1)
- SUPV3L1 (Suv3 like RNA helicase)
- TADA3 (transcriptional adaptor 3)
- TBXA2R (thromboxane A2 receptor)
- TIPARP (TCDD inducible poly(ADP-ribose) polymerase)

Down-regulated or lower (74):
ABR, ACTG1, AGK, AGXT, AKR1C1, ALDH9A1, ALDOA, ALG12, ANXA11, APOE, AREG, ARHGEF18, ASAP3, ATF4, ATF7IP, ATP2A3, ATP5MG, ATXN2L, BBIP1, BSPRY, C6, CACNA1I, CBLB, CCL17, CETN1,
CFLAR, CGREF1, CHAT, CLDN14, CLEC1B, CSGALNACT2, DDX18, DDX28, DDX31, DDX49, DICER1, DKK3, DNAAF2, ELK1, EXO5, GATA3, GMNN, GNA15, GNB5, GOLGB1, HAT1, IDH1, IDH2, IGFBP1, IL17RC,
INF2, ING1, ITGB4, JMJD7, KIF14, LDLRAD4, MAPKBP1, NTRK2, OR10J1, PCLAF, PHKB, PRKCI, RFC5, RPP38, SEL1L3, SGF29, SRCAP, STK10, TBC1D13, TP53BP1, XPNPEP3, ZNF148, ZNF821, ZNF83
